Organism: Homo sapiens
Source: Harmonizome dataset LINCS L1000 CMAP Signatures of Differentially Expressed Genes for Small Molecules
Set type: small molecule perturbation
Association: gene-small molecule associations by differential expression of gene following small molecule perturbation
Measurement: gene expression by L1000 assay

Increased expression (31):
NUPR1, 1060P11.3, GPER1, BLMH, LTBP3, PEG3, DNAJC12, INHBB, IQCK, SLC1A3, MYH10, RAD51C, UCHL1, CYTH1, RHOBTB3, SAMSN1, RAB40B, ABAT, LMO2, SCD, PXMP2, PRAME, SLC16A1, LIMCH1, SESN1,
ACAT1, PDIA3, ZDHHC11, MAP7, ID2, AHNAK

Decreased expression (66):
SERPINB2, FOSL1, S100A6, IER3, KRT14, LIF, SPRY2, ETS2, CXCL8, SYBU, TM4SF1, PTPRK, NRG1, AUTS2, CRISP3, EPHA2, CYP4B1, TGFBR2, MAP2K3, PHLDA1, F2RL1, GABPB1, RRS1, CD9, MT1E,
STK26, TRIB1, GEM, OSBPL10, HBEGF, ICAM1, TFPI2, AKAP12, GPNMB, ALDH1A3, APOD, EIF1AX, INPP1, ODC1, DUSP6, GLS, TCL1A, SLC27A3, MYC, NOP16, LGR5, DUSP5, SOX4, EIF5, SPRED2,
KRT13, EREG, PHLDA2, CCL20, CCN2, JAG1, JCHAIN, MAFF, XIST, TOR1A, XBP1, IFI16, OLFM4, MX1, GCH1, CD24

Gene list: BRD-K46419649_-666_HEPG2_6.0_h_10.0_um
